Organism: Homo sapiens
Source: Harmonizome dataset DeepCoverMOA Drug Mechanisms of Action
Set type: drug perturbation
Association: gene-small molecule associations by differential expression of gene following small molecule perturbation
Measurement: protein expression by mass spectrometry

High expression (100):
- NDFIP1 (Nedd4 family interacting protein 1)
- TMEM59 (transmembrane protein 59)
- NDFIP2 (Nedd4 family interacting protein 2)
- NCOA4 (nuclear receptor coactivator 4)
- ITM2C (integral membrane protein 2C)
- CKM (creatine kinase, M-type)
- LRP10 (LDL receptor related protein 10)
- LAPTM4A (lysosomal protein transmembrane 4 alpha)
- TAX1BP1 (Tax1 binding protein 1)
- NBR1 (NBR1 autophagy cargo receptor)
- TBX3 (T-box transcription factor 3)
- TTLL4 (tubulin tyrosine ligase like 4)
- RPL26 (ribosomal protein L26)
- TACSTD2 (tumor associated calcium signal transducer 2)
- GINM1 (glycosylated integral membrane protein 1)
- CST6 (cystatin E/M)
- RNF149 (ring finger protein 149)
- TMEM160 (transmembrane protein 160)
- PFN2 (profilin 2)
- COL18A1 (collagen type XVIII alpha 1 chain)
- ITM2B (integral membrane protein 2B)
- COL12A1 (collagen type XII alpha 1 chain)
- TNFRSF10D (TNF receptor superfamily member 10d)
- SASH1 (SAM and SH3 domain containing 1)
- HAS3 (hyaluronan synthase 3)
- TSPAN3 (tetraspanin 3)
- HMGCR (3-hydroxy-3-methylglutaryl-CoA reductase)
- IFNGR1 (interferon gamma receptor 1)
- MAP1LC3B2 (microtubule associated protein 1 light chain 3 beta 2)
- SLC16A6 (solute carrier family 16 member 6)
- PKM (pyruvate kinase M1/2)
- ABCC9 (ATP binding cassette subfamily C member 9)
- SLC38A2 (solute carrier family 38 member 2)
- LTBP3 (latent transforming growth factor beta binding protein 3)
- SQSTM1 (sequestosome 1)
- MBTPS1 (membrane bound transcription factor peptidase, site 1)
- DNAJA1 (DnaJ heat shock protein family (Hsp40) member A1)
- PDCD5 (programmed cell death 5)
- RNF13 (ring finger protein 13)
- RBM47 (RNA binding motif protein 47)
- APOB (apolipoprotein B)
- RNF130 (ring finger protein 130)
- PPP1R3D (protein phosphatase 1 regulatory subunit 3D)
- SDCBP (syndecan binding protein)
- ZFP37 (ZFP37 zinc finger protein)
- RPS23 (ribosomal protein S23)
- H2BC18 (H2B clustered histone 18)
- IFT22 (intraflagellar transport 22)
- PDE9A (phosphodiesterase 9A)
- IGFBP6 (insulin like growth factor binding protein 6)
- FGFR2 (fibroblast growth factor receptor 2)
- SUSD1 (sushi domain containing 1)
- TNFRSF21 (TNF receptor superfamily member 21)
- CALCOCO2 (calcium binding and coiled-coil domain 2)
- MPZL2 (myelin protein zero like 2)
- SLC49A4 (solute carrier family 49 member 4)
- PTPRS (protein tyrosine phosphatase receptor type S)
- SEPTIN4 (septin 4)
- H2AC21 (H2A clustered histone 21)
- BMERB1 (bMERB domain containing 1)
- TMEM248 (transmembrane protein 248)
- CDK10 (cyclin dependent kinase 10)
- PLCB4 (phospholipase C beta 4)
- RFLNB (refilin B)
- HLA-B (major histocompatibility complex, class I, B)
- RPL36AL (ribosomal protein L36a like)
- R3HDM2 (R3H domain containing 2)
- F2RL1 (F2R like trypsin receptor 1)
- GTSF1 (gametocyte specific factor 1)
- ACVR2A (activin A receptor type 2A)
- KLK7 (kallikrein related peptidase 7)
- SERINC3 (serine incorporator 3)
- SNRPG (small nuclear ribonucleoprotein polypeptide G)
- IFITM3 (interferon induced transmembrane protein 3)
- SLC26A11 (solute carrier family 26 member 11)
- MYRF (myelin regulatory factor)
- NAP1L4 (nucleosome assembly protein 1 like 4)
- TBL1XR1 (TBL1X/Y related 1)
- SET (SET nuclear proto-oncogene)
- SLC25A37 (solute carrier family 25 member 37)
- TYK2 (tyrosine kinase 2)
- TKT (transketolase)
- GAPDH (glyceraldehyde-3-phosphate dehydrogenase)
- RPL35A (ribosomal protein L35a)
- LGALS1 (galectin 1)
- RYK (receptor like tyrosine kinase)
- JAGN1 (jagunal vesicle mediated transporter 1)
- CCT5 (chaperonin containing TCP1 subunit 5)
- FLNA (filamin A)
- RARG (retinoic acid receptor gamma)
- AMACR (alpha-methylacyl-CoA racemase)
- VMP1 (vacuole membrane protein 1)
- VEZF1 (vascular endothelial zinc finger 1)
- PARK7 (Parkinsonism associated deglycase)
- CD63 (CD63 molecule)
- SNRNP70 (small nuclear ribonucleoprotein U1 subunit 70)
- RPL31 (ribosomal protein L31)
- CSTB (cystatin B)
- NUCB1 (nucleobindin 1)
- EIF3CL (eukaryotic translation initiation factor 3 subunit C like)

Low expression (100):
- SCAP (SREBF chaperone)
- SCD (stearoyl-CoA desaturase)
- PLIN2 (perilipin 2)
- PIP (prolactin induced protein)
- LDLR (low density lipoprotein receptor)
- FGFBP1 (fibroblast growth factor binding protein 1)
- CTSZ (cathepsin Z)
- PCSK9 (proprotein convertase subtilisin/kexin type 9)
- IDI1 (isopentenyl-diphosphate delta isomerase 1)
- FDFT1 (farnesyl-diphosphate farnesyltransferase 1)
- FURIN (furin, paired basic amino acid cleaving enzyme)
- SREBF2 (sterol regulatory element binding transcription factor 2)
- QTGAL (queuosine-tRNA galactosyltransferase)
- CTSH (cathepsin H)
- HMGCS1 (3-hydroxy-3-methylglutaryl-CoA synthase 1)
- MSMO1 (methylsterol monooxygenase 1)
- FKTN (fukutin)
- PAH (phenylalanine hydroxylase)
- SAMD4A (sterile alpha motif domain containing 4A)
- NEU1 (neuraminidase 1)
- TMEM231 (transmembrane protein 231)
- JOSD1 (Josephin domain containing 1)
- SMPD1 (sphingomyelin phosphodiesterase 1)
- ZNF274 (zinc finger protein 274)
- LPIN1 (lipin 1)
- CLCN7 (Cl-/H+ antiporter 7)
- SREBF1 (sterol regulatory element binding transcription factor 1)
- METTL22 (methyltransferase 22, Kin17 lysine)
- FADS1 (fatty acid desaturase 1)
- RNF115 (ring finger protein 115)
- GLT8D1 (glycosyltransferase 8 domain containing 1)
- DDA1 (DET1 and DDB1 associated 1)
- MVK (mevalonate kinase)
- QPCTL (glutaminyl-peptide cyclotransferase like)
- CYP51A1 (cytochrome P450 family 51 subfamily A member 1)
- BBS4 (Bardet-Biedl syndrome 4)
- PSMC1 (proteasome 26S subunit, ATPase 1)
- DHCR24 (24-dehydrocholesterol reductase)
- PPT1 (palmitoyl-protein thioesterase 1)
- BLOC1S3 (biogenesis of lysosomal organelles complex 1 subunit 3)
- ROR1 (ROR family WNT receptor 1)
- ACSL3 (acyl-CoA synthetase long chain family member 3)
- SC5D (sterol-C5-desaturase)
- ACTN3 (actinin alpha 3)
- LYST (lysosomal trafficking regulator)
- H2AC18 (H2A clustered histone 18)
- PIM1 (Pim-1 proto-oncogene, serine/threonine kinase)
- SCPEP1 (serine carboxypeptidase 1)
- PYGM (glycogen phosphorylase, muscle associated)
- CDKN1B (cyclin dependent kinase inhibitor 1B)
- ABCA12 (ATP binding cassette subfamily A member 12)
- GLA (galactosidase alpha)
- DHCR7 (7-dehydrocholesterol reductase)
- DCDC1 (doublecortin domain containing 1)
- BAHD1 (bromo adjacent homology domain containing 1)
- RPP25 (ribonuclease P/MRP subunit p25)
- CNEP1R1 (CTD nuclear envelope phosphatase 1 regulatory subunit 1)
- TRNP1 (TMF1 regulated nuclear protein 1)
- CAVIN2 (caveolae associated protein 2)
- ZNF250 (zinc finger protein 250)
- CPLANE1 (ciliogenesis and planar polarity effector complex subunit 1)
- CCND3 (cyclin D3)
- STC2 (stanniocalcin 2)
- B4GALT4 (beta-1,4-galactosyltransferase 4)
- SGCB (sarcoglycan beta)
- EEIG2 (EEIG family member 2)
- NPHP3 (nephrocystin 3)
- CRPPA (CDP-L-ribitol pyrophosphorylase A)
- NFE2L2 (NFE2 like bZIP transcription factor 2)
- DOCK11 (dedicator of cytokinesis 11)
- MVD (mevalonate diphosphate decarboxylase)
- NEB (nebulin)
- PRCP (prolylcarboxypeptidase)
- C19orf25 (chromosome 19 open reading frame 25)
- ALG13 (ALG13 UDP-N-acetylglucosaminyltransferase subunit)
- CEP63 (centrosomal protein 63)
- SQLE (squalene epoxidase)
- SCARA3 (scavenger receptor class A member 3)
- PIGL (phosphatidylinositol glycan anchor biosynthesis class L)
- KLF3 (KLF transcription factor 3)
- TSPAN9 (tetraspanin 9)
- ATF3 (activating transcription factor 3)
- EHD2 (EH domain containing 2)
- PRMT6 (protein arginine methyltransferase 6)
- NAAA (N-acylethanolamine acid amidase)
- ZNF304 (zinc finger protein 304)
- PXMP4 (peroxisomal membrane protein 4)
- MED30 (mediator complex subunit 30)
- JUND (JunD proto-oncogene, AP-1 transcription factor subunit)
- SERAC1 (serine active site containing 1)
- MCL1 (MCL1 apoptosis regulator, BCL2 family member)
- ZNF286B (zinc finger protein 286B (pseudogene))
- FUCA1 (alpha-L-fucosidase 1)
- STARD13 (StAR related lipid transfer domain containing 13)
- PAQR7 (progestin and adipoQ receptor family member 7)
- CDPF1 (cysteine rich DPF motif domain containing 1)
- NRIP1 (nuclear receptor interacting protein 1)
- FUCA2 (alpha-L-fucosidase 2)
- MTHFR (methylenetetrahydrofolate reductase)
- HSD17B7 (hydroxysteroid 17-beta dehydrogenase 7)

Gene list: PF429242
Link: https://pubchem.ncbi.nlm.nih.gov/compound/23661637
